Organism: Rattus norvegicus
Source: Enrichr library DrugMatrix
Set type: genes differentially expressed in rat or human cells and tissues after a compound
Resource: https://ntp.niehs.nih.gov/drugmatrix/

Up-regulated or higher (287):
Btg2, Cyb5b, Nptxr, Cdv3l1, P4ha2, Mfn1, Sec31a, Gda, Dcn, Sparc, Ivns1abp, Lmcd1, Nomo1, Hprt1, Dync1li2, Tgoln2, Mrpl43, Pccb, Slc3a2, Gnb1, Psmd2, Cebpd, Anapc5, Arhgap21, Srsf5,
Ppfibp1, Pdlim3, Spcs3, Rpl23, Fgf9, Plcd3, Slc40a1, Obscn, Rps20, Bag3, Cisd3, Lmod2, Srsf11, Pdk2, Rps3a, Gpihbp1, Xirp1, Pfkm, Pcca, Ccz1, Gbe1, Eif3h, Manf, Vegfa, Herpud1,
Itm2c, Mtus1, Rpl32, Etfb, Prdx1, Rnasek, Aldh3a1, Fmc1, Stk10, Eif5, Depp1, Jam2, Selenop, Nap1l4, Ap2m1, Ndufb7, Nipsnap1, Mybpc3, Rheb, Gstp1, Nnt, Alas1, Anxa5, Cd63, Bri3,
Klc1, Plxnb1, Egr1, Hmgn1, Rbm39, Itgb1bp2, Ddx50, Acat1, Rpl12, Tjp1, Hadhb, Ccn2, Rpl10, Mlycd, Ptp4a3, Adprhl1, RGD1561181, Cpd, Acox1, Lrp1, Decr1, Flna, Pttg1ip, Gja1, Perp,
Npm1, Cox18, Nexn, Ccdc47, Cx3cl1, Ciapin1, Tubb4b, Adamts1, Atf3, Ppp1cb, Anp32e, Glul, Kcna2, Cyp4b1, Rraga, Ifrd1, Pnpla2, Arl8b, Acadl, Rnpep, Dst, Atp5f1a, Hrc, Ephx2, Rpl6,
Rrad, Ppp3ca, Tspan12, Cul3, Rps19, Actn2, Cox7a2l, Cox6a2, Uso1, Nfe2l2, Mtarc2, Wdr45, Scn7a, Spry1, Rps8, Enc1, Rps11, Vdac2, Rangrf, Kansl2, Ldaf1, Coa5, Hspa5, Ldhb, Ybx1,
Slc12a7, Ppm1b, Tmt1a, Abcc1, Tcp1, Gem, Grpel1, Dkk3, Ube2b, Tmpo, Cops4, Sf3b2, Rack1, Psma6, Psmc5, Katnbl1, Per1, Psmd4, Myh11, Chkb, Clic5, Mrps35, LOC120101643, Psmd11, Bnip1,
Cryab, Pmpca, Rpl21, Dlc1, Lamb2, Tbca, Rps15, RGD1564906, Tmem82, Chchd3, Psma2, Kcnk3, Rps17, Cd36, Abra, Gmpr, Tomm20, Zfp36, Mllt6, Idh3g, Rnf10, Habp4, Use1, Bola1, Fam162a,
Mypn, Penk, Acadvl, Mfn2, Plaat3, Ptgr1, Junb, C10h17orf58, Rps5, Psmb4, Eif4ebp1, Ndufa5, Sln, Cpeb4, Cstb, Fdft1, Igfbp3, Ppp1cc, Sparcl1, Wbp2, Clu, Cyp2e1, Rps10, Fos, Ankmy2,
Ugp2, Hspa8, Tnni3, Plcg1, Nisch, Sod1, Ttc7b, Eif3g, LOC494529, Ubqln1, Zfp36l2, Stmp1, Aldh6a1, Trim63, Pdk4, Acadm, Tnfrsf12a, Chmp5, Trappc2, Cct2, Phlda1, Pole4, Canx, Lix1l, Dsp,
Gpx3, Anxa2, Phldb1, Dock9, Prodh1, Pbld1, Gfpt2, Nedd8, Rpsa, Aldh3a2, Ccnt2, Clk4, Aqp7, Mylk3, Samm50, Csrp3, Cpt1a, Rgs2, Rps6, Hddc3, Gsta2, Ppp1ca, Dnajb9, Hikeshi, Pln,
Pdp1, Slc25a4, Apoe, Nop53, Lamp1, Serp1, Ddc, Gpc1, Chordc1, Ctsd, Usp2, Ypel3

Down-regulated or lower (312):
Abhd18, Acad8, Acads, Acta1, Adamtsl4, Ahdc1, Ak3, Akr1a1, Akt1, Akt2, Alas2, Alkbh3, Alpk3, Anxa1, Ap1s2, Araf, Arf4, Arid2, Arl6ip5, Asic3, Atp5f1c, Atp5f1d, Atp5mc1, Atp5mc3, Atp5mf,
Atp5pb, Atp5po, Babam2, Banf1, Bckdhb, Bckdk, Bmal1, Bola3, Bpgm, Bsg, Btbd1, Bzw2, Ca14, Calm2, Camk1, Card19, Casq1, Casq2, Cav1, Cavin1, Cavin3, Ccdc141, Ccdc80, Ccnd2, Ccng1,
Cd1d1, Cd48, Cd74, Cdipt, Cfap20, Cfl1, Chst10, Cidea, Cisd1, Clybl, Col4a1, Col4a5, Col5a1, Col6a1, Col6a3, Cox14, Cox5a, Cox7b, Cox8b, Cpt1b, Crybb1, Cs, Csrp1, Cxxc5, Cycs,
Dazap1, Ddit4l, Dennd5a, Dhrs1, Dhrs11, Dhrs7c, Dlat, Dmac1, Dnajc15, Dnpep, Doc2g, Dstn, Dusp3, Dyrk2, Echs1, Eef2, Efnb3, Efr3a, Egln1, Ehd2, Ehd4, Fam111a, Fam120a, Fbxw5, Fhl2,
Fitm1, Fth1, Gadd45a, Gdi2, Gfm1, Glod5, Gpcpd1, Guk1, Gypc, H1f0, H2az2, Hacd1, Hcfc1r1, Hhatl, Hk1, Hmga2, Hmgn3, Hopx, Hrg, Hsbp1, Hspb3, Hspb6, Hspe1, Ibsp, Id3,
Igfbp5, Immt, Inha, Inpp5a, Iqsec2, Irf7, Itga7, Kank1, Kdelr1, Kgd4, Kiaa1191, Klf9, Klhl41, Kmt5a, Lage3, Ldb3, Ldha, Ldhal1, Lgals1, Lgals3bp, Lhfpl6, LOC100125365, LOC690109, Loxl1, Ltbp4,
Lynx1, Lzts2, Macrod1, Macroh2a1, Maged2, Map1a, Marcks, Mcee, Mcrip2, Mdh2, Mef2a, Mfap5, Mgat3, Mgp, Micos10, Mims1, Mlip, Mmp15, Mpc1, Mrpl11, Mrpl16, Mrpl28, Mrpl41, Mrpl42, Mrpl9,
Mrps12, Mrps16, Mtch2, Myadm, Myadml2, Myl3, Napa, Ndrg4, Ndufa10l1, Ndufa3, Ndufb10, Ndufb11, Ndufb5, Ndufb8, Ndufv2, Ngdn, Nid2, Nlgn2, Nptn, Nrep, Nudt4, Oxa1l, Pabir1, Pacc1, Paqr6,
Park7, Pcolce, Pcsk6, Pde4dip, Pdlim1, Pdlim4, Pgk1, Pgm2, Pgp, Phpt1, Pkdcc, Pla2g5, Plpp3, Plpp7, Pmm2, Pnrc2, Popdc1, Popdc2, Postn, Ppa1, Ppif, Ppm1a, Ppp1r14c, Ppp1r18, Ppp2r1b,
Prph, Psma1, Psmc4, Psme1, Psme4, Pyroxd2, Qki, Rab11a, Rab3a, Raly, Rbbp7, Rbpms, Rbpms2, Rcan2, Rcn3, Retsat, Rhoc, Rhot1, Rpl39, Rtl8a, Rtn2, S100a1, Sdcbp, Sdhb, Sdhd,
Selenof, Selenow, Septin2, Sert1, Sh3bgr, Shank3, Shmt2, Slc30a9, Slc48a1, Smad5, Snw1, Snx3, Sod2, Sorbs1, Sorbs2, Sox18, Spink8, Stard7, Stmn1, Stx17, Sub1, Sulf2, Tacr1, Tagln2, Tcf4,
Tfrc, Tie1, Timm10, Timm17a, Timm21, Tle5, Tmcc2, Tmem134, Tmem14c, Tmem256, Tmem38a, Tmem41a, Tmem50b, Tmem65, Tmlhe, Tns1, Tpcn1, Tpd52l1, Tpm1, Tpm2, Tpm4, Tppp3, Tprg1l, Tsc22d1, Tsc22d4,
Tspan3, Txn1, Ubl3, Ucp2, Uqcrc2, Uqcrh, Urod, Vdac3, Vegfb, Wls, Wsb2, Ywhah

Gene list: Amitraz-75 mg/kg in CMC-Rat-Heart-5d
